CPC003 PC3 24H-nsc 95397-10.0
Homo sapiens, Enrichr library LINCS L1000 Chem Pert

Set type: genes differentially expressed after treatment with a drug or compound
Resource: https://clue.io/

Up-regulated or higher (35):
PRCP, IGHM, IL16, HEMK1, TAF1A, APOE, HSPH1, UBE2C, UBQLN2, MELK, TM2D3, LAP3, FLJ42627, CNOT8, C11orf71, RAD50, ESR1, ASIC2, ZXDB, ZXDC, EDA, ZNF586, MEIS3P1, DICER1, MTMR7,
GULP1, PTK2B, COLGALT2, PKP3, COCH, HSPG2, HSP90B1, KCNF1, PPIL2, CCDC59

Down-regulated or lower (12):
- ADM (adrenomedullin)
- CIB2 (calcium and integrin binding family member 2)
- ASMT (acetylserotonin O-methyltransferase)
- LINC00574 (long independently transcribed non-coding RNA 574)
- FBXO11 (F-box protein 11)
- ALPK3 (alpha kinase 3)
- EIF2B3 (eukaryotic translation initiation factor 2B subunit gamma)
- RSRP1 (arginine and serine rich protein 1)
- NMT1 (N-myristoyltransferase 1)
- CACNB1 (calcium voltage-gated channel auxiliary subunit beta 1)
- CHN2 (chimerin 2)
- DENR (density regulated re-initiation and release factor)
